CPC018 NPC 24H-fexaramine-10.0
Homo sapiens, Enrichr library LINCS L1000 Chem Pert

Set type: genes differentially expressed after treatment with a drug or compound
Resource: https://clue.io/

Up-regulated or higher (32):
- ALG12 (ALG12 alpha-1,6-mannosyltransferase)
- ANK1 (ankyrin 1)
- APBA1 (amyloid beta precursor protein binding family A member 1)
- ARMCX6 (armadillo repeat containing X-linked 6)
- BAHD1 (bromo adjacent homology domain containing 1)
- BCLAF1 (BCL2 associated transcription factor 1)
- BMP10 (bone morphogenetic protein 10)
- C1orf35 (chromosome 1 open reading frame 35)
- CHD3 (chromodomain helicase DNA binding protein 3)
- CLDN15 (claudin 15)
- CPN2 (carboxypeptidase N subunit 2)
- CTRL (chymotrypsin like)
- DCUN1D4 (defective in cullin neddylation 1 domain containing 4)
- ELAVL1 (ELAV like RNA binding protein 1)
- EPM2AIP1 (EPM2A interacting protein 1)
- EPN1 (epsin 1)
- EPOR (erythropoietin receptor)
- F7 (coagulation factor VII)
- FOXG1 (forkhead box G1)
- HMGA2 (high mobility group AT-hook 2)
- NALF2 (NALCN channel auxiliary factor 2)
- NR0B1 (nuclear receptor subfamily 0 group B member 1)
- NR0B2 (nuclear receptor subfamily 0 group B member 2)
- NR3C1 (nuclear receptor subfamily 3 group C member 1)
- OXA1L (OXA1L mitochondrial inner membrane insertase)
- PECR (peroxisomal trans-2-enoyl-CoA reductase)
- REX1BD (required for excision 1-B domain containing)
- SGCB (sarcoglycan beta)
- SNX13 (sorting nexin 13)
- TFDP1 (transcription factor Dp-1)
- UTP25 (UTP25 small subunit processome component)
- ZNHIT6 (zinc finger HIT-type containing 6)

Down-regulated or lower (70):
- AMZ2 (archaelysin family metallopeptidase 2)
- APAF1 (apoptotic peptidase activating factor 1)
- ARFGAP1 (ARF GTPase activating protein 1)
- ARHGAP19 (Rho GTPase activating protein 19)
- ATXN10 (ataxin 10)
- BNC2 (basonuclin zinc finger protein 2)
- CCDC86 (coiled-coil domain containing 86)
- CCNC (cyclin C)
- CDK10 (cyclin dependent kinase 10)
- CEBPD (CCAAT enhancer binding protein delta)
- CFLAR (CASP8 and FADD like apoptosis regulator)
- CHML (CHM like Rab escort protein)
- CRB1 (crumbs cell polarity complex component 1)
- CTSL (cathepsin L)
- DKFZP434A062 (uncharacterized LOC26102)
- EFNB2 (ephrin B2)
- EP300 (EP300 lysine acetyltransferase)
- FAM50A (family with sequence similarity 50 member A)
- FOXM1 (forkhead box M1)
- FOXO3 (forkhead box O3)
- GNL3L (G protein nucleolar 3 like)
- HSPG2 (heparan sulfate proteoglycan 2)
- IFT81 (intraflagellar transport 81)
- IL17RC (interleukin 17 receptor C)
- INHBE (inhibin subunit beta E)
- ITGA2 (integrin subunit alpha 2)
- ITGBL1 (integrin subunit beta like 1)
- KAT2B (lysine acetyltransferase 2B)
- KCNN2 (potassium calcium-activated channel subfamily N member 2)
- KNL1 (kinetochore scaffold 1)
- KRT19P2 (keratin 19 pseudogene 2)
- LAX1 (lymphocyte transmembrane adaptor 1)
- LDB2 (LIM domain binding 2)
- MAP2K2 (mitogen-activated protein kinase kinase 2)
- MEIS3P1 (Meis homeobox 3 pseudogene 1)
- MT1G (metallothionein 1G)
- MTMR7 (myotubularin related protein 7)
- MYO1F (myosin IF)
- NCR3 (natural cytotoxicity triggering receptor 3)
- NPAS2 (neuronal PAS domain protein 2)
- NPRL3 (NPR3 like, GATOR1 complex subunit)
- NR2E3 (nuclear receptor subfamily 2 group E member 3)
- NRIP3 (nuclear receptor interacting protein 3)
- NUMA1 (nuclear mitotic apparatus protein 1)
- OR10J1 (olfactory receptor family 10 subfamily J member 1)
- PARM1 (prostate androgen-regulated mucin-like protein 1)
- PLSCR2 (phospholipid scramblase 2)
- PLXNB2 (plexin B2)
- PLXNC1 (plexin C1)
- POU4F2 (POU class 4 homeobox 2)
- POU4F3 (POU class 4 homeobox 3)
- PPAN (peter pan homolog)
- PPP1R14B (protein phosphatase 1 regulatory inhibitor subunit 14B)
- PPP1R7 (protein phosphatase 1 regulatory subunit 7)
- PRDM2 (PR/SET domain 2)
- PRKX (protein kinase cAMP-dependent X-linked catalytic subunit)
- PVR (PVR cell adhesion molecule)
- RPL23AP7 (ribosomal protein L23a pseudogene 7)
- SLC29A1 (solute carrier family 29 member 1 (Augustine blood group))
- SMYD3 (SET and MYND domain containing 3)
- SPINK2 (serine peptidase inhibitor Kazal type 2)
- SSR1 (signal sequence receptor subunit 1)
- TAF4 (TATA-box binding protein associated factor 4)
- TAF6 (TATA-box binding protein associated factor 6)
- TAFAZZIN (tafazzin, phospholipid-lysophospholipid transacylase)
- TAPBPL (TAP binding protein like)
- TBC1D1 (TBC1 domain family member 1)
- WSB1 (WD repeat and SOCS box containing 1)
- ZNF821 (zinc finger protein 821)
- ZNF83 (zinc finger protein 83)
